Methylprednisolone succinate_HEC-1-A
Homo sapiens, Harmonizome dataset Tahoe Therapeutics Tahoe 100M Perturbation Atlas

Methylprednisolone succinate perturbation in HEC-1-A cell line (Tahoe Therapeutics)

Set type: drug perturbation
Association: gene-drug perturbation associations by differential expression of gene following drug perturbation
Measurement: gene expression by RNA-seq

Increased expression (100):
DCBLD2 HNRNPA2B1 MYH9 TBL1XR1 APP ITGB8 ITGB1 ANXA2 ZNF292 ACTR3 ANLN ERO1A TXNRD1 SNX9 WAC ANKRD10 HELZ OGA NCKAP1 AFDN BIRC6 ADAM9 TRA2B ZNF148 ANKRD36
SBF2 CANX MACF1 SETD5 RNF145 RTN4 FNDC3B PCBP2 GOLGA4 YEATS2 PTK2 AP2B1 MATR3 USP9X IGF2BP2 DHX15 KDM3A APLP2 DIAPH1 UBA6 PTBP2 FHIP1A PAX8 XPO1 ANKRD28
TOP2B TRIO NUP58 MAP3K2 SLMAP CTNNA1 P4HA1 ZNF207 SMC4 PLEC EIF4A2 SLTM NCOR1 P4HB PTBP3 DDX3X PRKDC SPTBN1 TNFRSF10B EEF1A1 RBM39 KDM6A CCNL1 PGK1 JMJD1C
TFG SMARCC1 PLEKHB2 SMAD3 PPP2R2A RLF IQGAP1 FLNB PUM1 SEPTIN9 LIMCH1 PDS5B NRIP1 FXR1 NKTR CDC42BPB UBR5 TNIP1 ECPAS MIER1 ACTN4 SREK1 GBE1 CDK5RAP2 KPNA4

Decreased expression (100):
TMSB10 HSP90AA1 MT2A TPT1 RPL35A RPL31 FTL RPS6 RPS19 RPL23 RPS12 RPL37A EIF1 HMGA2 INTS6 RPS3 RPS27A RPL7A RPS17 ZSWIM6 RPS24 RPS14 RPL28 ACTG1 RPS8
NDRG1 RPL9 RPLP2 LOC102724023 ATF4 RPS25 FHIT RACK1 CCDC138 RPLP1 RBMS3 RPS4X RPL36 RPL12 RPS29 RPL34 VDAC1 KRT86 DLC1 FTH1 TUBB4B ALCAM RAD51B AHNAK2 NPM1
RPL26 RPL11 S100A10 ASPH RPL4 PTMA GNAS LAMA4 RPL32 ADAM32 RPL27 RPL19 HMGB1 RPL5 BHLHE40 LAMB3 AKAP12 RPL38 ZFP36L1 SPATA13 UQCRB LRRC23 GNB1 RPS16 PRKCA
MYL12A RPS10 ABTB2 HSPA5 RPL36A CRK EGFR RPL35 RPL18 SHANK2 ARHGEF10 ENO2 UBAP2 EHBP1 IMMP2L NABP1 S100A11 EEF2 DENND1A CD44 RPL15 RPL37 MTAP NCEH1 PCSK5
